Set: CPC007 VCAP 6H-BRD-K21170640-10.0
Species: Homo sapiens
Database: Enrichr library LINCS L1000 Chem Pert
Set type: genes differentially expressed after treatment with a drug or compound
Resource: https://clue.io/

Up-regulated or higher (31):
- LPCAT4 (lysophosphatidylcholine acyltransferase 4)
- CHRNA5 (cholinergic receptor nicotinic alpha 5 subunit)
- ABAT (4-aminobutyrate aminotransferase)
- ACRV1 (acrosomal vesicle protein 1)
- HMOX1 (heme oxygenase 1)
- RB1 (RB transcriptional corepressor 1)
- ITSN1 (intersectin 1)
- WFDC8 (WAP four-disulfide core domain 8)
- MVB12B (multivesicular body subunit 12B)
- SEC63 (SEC63 protein translocation regulator)
- IL12A (interleukin 12A)
- PPP1CA (protein phosphatase 1 catalytic subunit alpha)
- IL27RA (interleukin 27 receptor subunit alpha)
- ID4 (inhibitor of DNA binding 4)
- BNIP3 (BCL2 interacting protein 3)
- PRDM5 (PR/SET domain 5)
- CAD (carbamoyl-phosphate synthetase 2, aspartate transcarbamylase, and dihydroorotase)
- KDM4C (lysine demethylase 4C)
- IL22RA1 (interleukin 22 receptor subunit alpha 1)
- EPB41L1 (erythrocyte membrane protein band 4.1 like 1)
- NOX1 (NADPH oxidase 1)
- NTRK2 (neurotrophic receptor tyrosine kinase 2)
- DLEC1 (DLEC1 cilia and flagella associated protein)
- IDS (iduronate 2-sulfatase)
- OR10J1 (olfactory receptor family 10 subfamily J member 1)
- ETF1 (eukaryotic translation termination factor 1)
- KLK13 (kallikrein related peptidase 13)
- SLC27A3 (solute carrier family 27 member 3)
- COPZ1 (coat protein complex I subunit zeta 1)
- BTD (biotinidase)
- KIF22 (kinesin family member 22)

Down-regulated or lower (3):
- GATA3 (GATA binding protein 3)
- HRH3 (histamine receptor H3)
- PPP1R17 (protein phosphatase 1 regulatory subunit 17)
